Gene set: Zoledronic-Acid
Species: Homo sapiens
Database: Enrichr library LINCS L1000 Chem Pert Consensus Sigs
Set type: genes differentially expressed after treatment with a drug or compound
Resource: https://maayanlab.cloud/sigcom-lincs/#/Download

Up-regulated or higher (242):
MICU2, NAB2, FGF9, GPSM2, CHST15, HNRNPDL, SCNN1A, HP, CFH, PHLDB1, GABARAPL2, AGR2, OPHN1, KIF5B, NCOA3, KCNAB2, AGRN, CST3, ST3GAL5, VDAC1, DKK1, TSC22D1, ABCC3, TM7SF2, DLX5,
PLCB1, POLG, LMCD1, MYRF, CANX, CSNK1A1, GALNT2, MMP9, CADM1, CCND1, KLHDC3, CCN1, LANCL1, LY86, DPYD, MAPK6, MUC5B, AHR, CRISP3, MYBL2, SERPINA5, BEX1, ITGAE, CST1, NR3C1,
SLC39A8, ITGA2B, FBXW7, QKI, TMEM131L, PLXNC1, CEBPA, SLC25A37, G0S2, HTATIP2, RRS1, MREG, SPRR1A, SCGB2A2, WASHC4, PDP1, OLR1, SPRED2, EPS8, SCG2, EPHB6, TSPAN4, APMAP, PALLD, APLP2,
RHCG, EMID1, SLC31A2, FOXA2, OSBPL3, WDR6, CTSZ, CR2, NRP1, INHBA, UBE2M, IDH2, ACTB, NAV2, SEC14L1, TAGLN2, OSBPL9, TRIB3, PPFIBP2, FHOD1, EPS15, PDLIM5, PAM, KIF14, ALDH2,
RSL24D1, RAD23A, PGGHG, CEACAM6, TGFBI, DLC1, BAMBI, ID4, ATP1A1, PPA1, S100A12, LSM6, POU2F2, SPP1, FGL1, CHKA, RTL8C, EDN3, RXRA, THBS1, PLCB3, CD58, S100A2, PDGFC, F13A1,
TYRO3, CTSH, PAPSS2, IFNGR1, RDX, ACKR3, COQ8A, POLR2L, GPX3, CD44, NDNF, LSM5, VAV3, KIAA0232, PTP4A1, PSIP1, LYPLA1, PTPN3, SDC1, CTSV, DSE, COL18A1, ZFP36L1, HMBS, NUDT11,
TLE4, LGR5, HBB, PUDP, SPRR1B, AMIGO2, HOPX, FXYD2, DSTN, GRB14, SP2, FLRT3, FADS1, RAB38, NPEPL1, NEDD9, DAPK1, ANGPT1, PLS3, TESC, TFRC, SPEN, IKZF1, TRIM2, CAMK2N1,
SERPINE2, EIF4G1, PLXNB1, SRRM2, UCP2, PTPRC, DUSP14, IVNS1ABP, BARD1, SRSF1, KRT8, IGF1R, WIF1, DCUN1D4, LPAR1, CSTA, LSR, GALNT10, ENC1, NEDD4, LGR4, S100A11, SLC19A2, SCD5, AREG,
STK17A, CDKN2C, DST, S100A14, STX1A, GATM, TCF7L2, CALML3, HPGD, IRS1, DPYSL2, BTBD3, IL1R1, GSDME, RAB25, LYZ, LAMP5, ZDHHC7, MAB21L2, CA2, SCGB2A1, SCGB1D2, PHYH, KRT1, NBEAL2,
MX2, TNS3, MDFIC, CLU, GADD45A, AASDHPPT, CXCL2, CCDC92, CPS1, CPVL, KRT16, RNPS1, CTSD, MARCKSL1, TOX3, PERP, CBLB

Down-regulated or lower (247):
ABCC1, ABHD11, ACACA, ACTG2, ADARB1, ADGRE5, AGTR1, AK4, AKAP12, AKR1C3, AKR7A2, ALOX5, ANGPT2, AQP1, ARG2, ARMCX2, ARMCX6, ARPC1B, ATP5MC2, ATP9A, ATRAID, B4GALT5, BACE2, BAG3, BASP1,
BBOX1, BHLHE41, BIK, BLNK, BMX, BPIFA1, BUD23, CBR3, CCL2, CCL4, CCL5, CCNA1, CD27, CD320, CD69, CD74, CDCP1, CEACAM7, CEBPZ, CFB, CFLAR, CGA, CHN1, CHODL, CHP1,
CITED1, CLDN7, CNN1, COBL, COG7, COL9A3, CPB1, CRABP2, CREB3L2, CRELD2, CRK, CROT, CSGALNACT1, CTSK, CXCL1, CXCL10, CXCL13, CXCL6, CYP1A1, CYP1B1, CYTL1, DCLK1, DENND2D, DEPP1, DNAJA1,
DNAJC12, DRC9, DUSP3, DYNLT1, EDN1, EEF1D, EFNA1, EGFL6, ERAP2, EXT1, FABP5, FABP7, FAM234B, FEZ2, FKBP11, FMO1, FOSL2, FOXC1, FST, GABRP, GALNT14, GATC, GNAI1, GNG12, GPM6A,
GPM6B, GZMA, GZMK, HACL2, HDAC9, HIP1, HLA-DRA, HSPA1A, HSPA6, IKBKE, IL13RA1, IPO13, IRF1, IRS2, ISG15, JAM2, JCHAIN, JUN, KAT6B, KCTD12, KDSR, KHDRBS3, KIF3B, KRT13, LRRC17,
LTF, LUM, LY96, MAN1C1, MBP, MCTP1, MEOX2, MMP1, MMP7, MMRN1, MRPS30, MSMB, MUC4, MYB, MYL6, NBL1, NEFH, NGRN, NMB, NPY1R, NRN1, NUPR1, NXN, OSBPL10, OSBPL1A,
OXTR, PADI2, PBX3, PCLO, PCYOX1L, PDE4B, PDZK1IP1, PEBP1, PFKP, PHKA1, PITPNC1, PITX2, PLIN3, POLG2, POU2AF1, PRSS21, PRUNE2, PTGES, PTPRZ1, PXDN, PYCARD, RAB21, RAI14, RBKS, RECK,
REEP5, RELN, RFC2, RFC5, RHOF, RPL29, RPS4Y1, RPS5, RREB1, RSL1D1, RTN2, SARAF, SCAND1, SCN3A, SCUBE2, SDF2L1, SELE, SERPINB3, SFRP4, SLC2A3, SLC2A5, SMC1A, SOCS2, SOD2, SPAG4,
SRD5A1, SREBF1, SRPX, SRR, SSR4, ST6GAL1, STAP2, STC1, STEAP1, STK10, TARBP1, TARP, TCFL5, TEAD4, TENT5A, TFAP2C, TGFA, TGIF2, TIAM1, TIMM22, TM4SF1, TMEM140, TMEM158, TNFSF10, TPD52,
TRIB2, TRIM14, TRIM36, TRMT2B, TSPAN31, TSPAN8, TSPO, UBAP2, UBE2G2, UBE2J1, VASH2, VCL, VNN1, VSIG10, VWA5A, WDR43, WDR7, WDTC1, ZBTB35, ZNF43, ZNF652, ZNF91
